Organism: Homo sapiens
Source: Harmonizome dataset CM4AI KOLF21J CRISPRi Gene Perturbation Atlas
Set type: gene perturbation
Association: gene-gene perturbation associations by differential expression of gene A following perturbation of gene B
Measurement: gene expression by RNA-seq

Increased expression (272):
CLEC19A, PENK, PRSS38, VWC2L, GPR179, NT5DC4, HCRTR2, NANOS3, MYCT1, BPIFC, UCP1, GRIN3B, ACE2, TMPRSS12, OR2F1, NTRK1, TSKS, OPRM1, ITGA8, FER1L6, SMIM41, CAMK2B, APOH, MPP4, SGCG,
GSDMA, CDH22, SLC1A3, MAP3K7CL, OR2B6, MPST, USP26, MAP7D2, SERPINE1, FGD2, SLC35G3, PLIN1, PADI6, MGAM2, ZNF662, MIIP, IGFL3, LRRTM2, DUXB, SCGN, CHRNG, GNLY, ELSPBP1, SHE, IL2RG,
ACOT12, TRPC5OS, PTGS1, LGALS7, TMC2, CSNK2A2, CRYAA, OIT3, C8orf74, OCSTAMP, AADACL4, DAPP1, CORT, ASB17, ASB10, COA4, AVPR2, SNPH, GUCY2D, UBA7, ITIH2, SPMIP1, CADM2, DUSP1, DNAAF1,
SPRR2B, FMO3, TAF9B, LOC128125816, WNT16, OR51M1, LY6K, TBX10, BEND2, ROPN1L, EIF2S3B, CIMIP2C, STRIT1, CIMIP3, SPAAR, C20orf204, TRIM75, MINDY4B, H2AC4, CCDC9B, H2BC1, NECTIN4, STAC2, PRDM7, LRRN4CL,
OASL, PCDHA8, FOXD1, SECTM1, ACOT1, FCER2, PIGZ, TSSK4, SIX2, TMPRSS11A, COL20A1, KLHL33, PRB3, PTPRC, CLDN24, S100G, FURIN, MYOC, KLRF1, LRIT3, NPIPB9, ULBP1, NXPE1, PTGDR2, PCDHB10,
LY86, KMO, CPSF4L, ANKRD63, CDHR5, KLF2, GOLGA6D, WFDC9, CALHM1, CLEC4D, FIBIN, TEKT2, PHYHIP, NXNL1, IER5L, PRSS57, ZNF679, MAGEB17, CIDEA, CMTM2, KRT12, ZHX3, CTNNBIP1, EDN1, CHI3L2,
CERK, CATIP, QRFP, NMBR, KCNA7, ESPNL, TTC22, C22orf31, TEX29, ZNF835, ZNF831, LY6G6C, NOBOX, IBSP, ASTL, CHIT1, PRR35, TPPP2, PHGR1, SCNN1B, B4GALNT2, GPR62, CTSE, PRTN3, ITGAL,
POU3F2, ICAM4, PSG11, TMPRSS13, KRTAP13-4, CIB4, PTCRA, WFDC13, DHRS9, APOL3, FGF9, ZC2HC1B, FRMPD2, MAGEC3, FOXG1, PGPEP1L, MS4A12, TGM4, TGM1, ZC3H11B, IRX5, TMEM52B, CYP2C19, FADS6, LST1,
DDX4, STAP1, GH1, CHRM4, SP100, NR4A3, ALDH8A1, RERGL, PATE2, DDX53, IL18R1, ATP6V0D2, RNF224, CHRNA10, SCG3, LINC02983, PDGFRL, TUFM, SLC25A24, MIA, GBP4, FAM151A, EIF4EBP1, WNT3, APOBEC3G,
PLSCR2, HMGCR, PDCL2, HTR3A, MIPEP, STYXL2, IQCN, CFLAR, COXFA4, PLPPR3, EIF3G, EIF2AK1, MAPDA, SMARCA4, SEC63, ANKRD35, B3GALNT1, CNOT1, SPEG, KCND2, BTBD8, KEL, POLR3GL, GABRQ, SCN5A,
SAFB, CLK4, IFIT5, KCNN2, HNRNPL, TGIF2, CATSPERB, BRCC3, MALSU1, NUP210, ABCB4, PEX1, ZDHHC4, PSME1, PCMT1, B4GALNT4, ASB1, ACAA1, COPE, GUF1, PSME3, POU3F4

Decreased expression (123):
RUNDC3A, QRICH2, GLIS2, SLC16A6, NUDT5, CCDC148, C8orf48, SLC39A4, RAPSN, CA10, MLEC, KIF24, PDE1B, PPP6R2, EFEMP2, VPREB3, GRM2, CENPM, MYL3, ASNS, PPP1R2, NCCRP1, KCNJ9, IPCEF1, MEOX2,
SLC9A1, LECT2, MTMR11, STARD7, MOSPD2, ADGRG6, LOC112694756, TMEM267, MEOX1, INO80B, TRIM36, RHOQ, ACTG2, SLC26A3, BNIP3, NTRK2, ZNF436, IL12RB1, LRFN3, RPS21-DT, RALB, CCDC177, AQP4, SNX31, TBC1D10C,
INF2, ZNF843, KLK4, ITGB1, SMIM17, MYH7B, SHANK1, BHLHA15, ERICH6, ZMYND15, PRR5L, AQP3, KCNH4, NCKAP5, ZNF780A, SMAD4, TTPA, TAMALIN, SSR1, CHMP3, MRPL2, BANF1, CDNF, VAMP7, TAF10,
GREB1L, PRIMPOL, RNF25, GLMP, CTSA, CD37, SH3BGRL2, LRRC8E, ZNF658, RBM23, GALNT1, MOB3B, NKIRAS1, DENND1C, USP36, BUB3, DKKL1, PEX11G, MED12L, SPATA45, TRIM14, NEU3, VPS41, HRH3, RNF175,
SLC26A5, NUDCD3, EXD1, CROT, ZNF674, COX19, DOT1L, EBLN2, SPA17, NOXO1, NOSIP, ZNF189, AFAP1, CDK9, BICRAL, PCSK5, FGF18, ZC3H11D, CCDC27, ZMYND12, KCNAB3, PLA2G10, LY6G6D

Gene set: HAND2
heart and neural crest derivatives expressed 2. The protein encoded by this gene belongs to the basic helix-loop-helix family of transcription factors. This gene product is one of two closely related family members, the HAND proteins, which are asymmetrically expressed in the developing ventricular chambers and play an essential role in cardiac morphogenesis. Working in a complementary fashion, they function in the formation of the right ventricle and aortic arch arteries, implicating them as mediators of congenital heart disease. In addition, this transcription factor plays an important role in limb and branchial arch development. [provided by RefSeq, Jul 2008] (NCBI Entrez Gene Database, 9464)
